Genes Up-Regulated In Influence Of Hdac4 Reduction On Expression In 15 Wk WT Mice GSE38219
Mus musculus, Enrichr library HDSigDB Mouse 2021

Study: GSE38219
Set type: gene signatures collected for Huntington's disease research
Resource: https://www.hdinhd.org/

Genes (1103):
Aar2 Abca3 Abcb7 Abcb9 Abcc5 Abcd3 Abcf3 Abhd17a Abi2 Acad9 Ackr4 Acly Actr2 Acvr2b Adam23 Adam33 Adamtsl1 Adap1 Adap2 Adarb1 Add2 Adgra1 Adgrb1 Adgrd1 Adgrg1
Adgrg6 Adra1a Adrm1 Aftph Agap1 Agbl5 Agfg2 Agpat1 Ahdc1 Ahi1 Akap12 Alas2 Alcam Alms1 Ambra1 Amd1 Amigo1 Ammecr1 Ammecr1l Amotl1 Anapc1 Anapc4 Angel2 Ankrd11 Ankrd29
Ankrd39 Ankrd44 Anxa11 Ap1m1 Ap1s2 Ap2a2 Ap3s2 Apc2 Aplnr Ar Arhgap25 Arhgap31 Arhgap5 Arhgef15 Arhgef6 Arid3b Arih2 Arl3 Arl4c Armc9 Arpc2 Arpc5l Ascl1 Ascl2 Asxl1
Atad3a Atf2 Atg16l1 Atp6v0a1 Atp6v0b Atp6v1c1 Atp8a2 Atxn2 Bach1 Baiap2 Bak1 Baz1a Bcap31 Bcas3 Bcl11b Bcl2 Bcl2l11 Bcl2l13 Bcl7c Bcl9l Bcorl1 Bfar Bgn Bicc1 Bicd2
Bin1 Birc2 Bnc2 Bnip2 Bptf Brd4 Brd8 Brdt Btg1 Btg4 Bud31 Bzw2 C1ql2 Cacfd1 Cacna1a Cacna2d2 Cacng2 Cald1 Camk1d Camsap2 Camta1 Cand1 Capza1 Casq2 Castor2
Cbfa2t3 Ccdc177 Ccdc22 Ccdc28b Ccdc6 Ccdc88c Ccnf Ccnl2 Ccnt1 Ccny Cct3 Cct4 Cd2bp2 Cd47 Cd93 Cdadc1 Cdc42ep3 Cdipt Cdk13 Cdk5r2 Cdkn1a Cdkn1c Cds1 Cela1 Celsr2
Celsr3 Cenpa Cep97 Cers4 Cfap69 Cfdp1 Cfl2 Chd4 Chd7 Chd8 Chst15 Chst8 Cisd2 Cit Cited2 Ckap4 Clasp1 Clcn5 Cldn5 Clip4 Clk3 Clpp Cltb Cltc Cmc2
Cmss1 Cnn2 Cnot11 Cnot4 Cntn2 Coasy Col19a1 Col4a1 Copb2 Coq10a Coq8a Coro1a Coro7 Cox17 Cox6a2 Cox7a1 Cp Cplane1 Cplx1 Cpox Cpsf6 Cramp1 Creb3 Crebbp Crlf1
Crtac1 Crtc3 Csad Csdc2 Csmd2 Csnk2a2 Cspp1 Cst6 Ctdsp2 Ctsz Ctu1 Cuedc1 Cwf19l2 Cxcl11 Cxxc5 Cyb5d1 Daxx Dcaf6 Dcun1d2 Ddhd1 Ddit3 Ddx23 Ddx50 Depdc5 Desi1
Dgat1 Dhcr24 Dhfr Dip2b Dip2c Diras1 Dlgap1 Dlgap4 Dmtf1 Dnai4 Dnajb1 Dnajb2 Dnajb5 Dnajc1 Dnajc21 Dnmt1 Dnmt3a Dock4 Dot1l Dpf1 Dpys Dsg2 Dst Dtnb Dtx1
Dus1l Dus4l Dusp11 Dusp16 Dusp18 Dusp5 Dxo Dym Dync1h1 Ece1 Ecpas Edc3 Edem3 Eef1d Eepd1 Efcab11 Efna1 Efnb1 Egfl7 Egr1 Egr2 Egr4 Ehmt1 Eif2s2 Eif4e3
Elavl1 Elavl2 Elob Elovl1 Elovl6 Elovl7 Emc10 Enho Enpp1 Entpd4 Epb41 Epb41l4b Ephb3 Epn2 Ermp1 Esrrg Evl Ewsr1 Exosc10 Exosc8 Ext1 Extl3 Fads2 Faim2 Fam135a
Fam135b Fam13c Fam162a Fam171a2 Fam181b Fam199x Fam20c Fam3c Fam53b Fam98a Farsb Fbxw11 Fcho1 Fermt2 Fgf11 Fgf9 Fhdc1 Fis1 Fitm2 Flnb Flrt1 Flt1 Flywch1 Fmn1 Fmod
Fn3k Fnta Foxd1 Foxn3 Foxo3 Foxp1 Foxp4 Foxq1 Frmd4b Frmd6 Fry Fscn1 Fubp1 Fxr1 Fxyd5 Gabarapl2 Gabpb2 Gabrd Gadd45b Galk1 Galntl6 Garem1 Gas6 Gcat Gdpd5
Gfap Gfod1 Gfod2 Gigyf1 Gle1 Glg1 Gmcl1 Gmeb1 Gmeb2 Gnl3l Gpam Gpatch2l Gpr150 Gpr162 Gpr3 Gpr75 Gprin3 Gpsm1 Grb7 Grina Grk3 Grm4 Grn Grwd1 Gsap
Gsk3b Gspt2 Gtf2a1 Gtf2ird2 Gtpbp3 Hacd4 Hcfc1r1 Hcn2 Heatr6 Heca Hecw2 Helz Herc4 Hes2 Hexim2 Hip1r Hivep1 Hivep3 Hmgn1 Hmgxb3 Hnrnpa1 Homer1 Hps4 Hs2st1 Hsd17b10
Hspb8 Hspb9 Htt Huwe1 Iah1 Icam1 Ide Idh2 Ier5 Ier5l Ifi35 Ift27 Igfbp4 Igfbp6 Iglon5 Igsf3 Il17ra Il6st Impact Ina Incenp Inka2 Insig1 Ints5 Ipcef1
Ipo7 Iqgap1 Irf3 Irgq Irs2 Itfg2 Itga1 Itga6 Itgb3bp Itgb5 Itih5 Itm2b Itpa Itsn1 Itsn2 Jade2 Jakmip1 Jarid2 Jmjd1c Jpt1 Jund Kalrn Kank2 Kantr Kazn
Kbtbd11 Kbtbd13 Kcmf1 Kcna4 Kcnab2 Kcnb1 Kcnc3 Kcnc4 Kcnh1 Kcnh2 Kcnj12 Kcnk3 Kcnma1 Kcnn1 Kcnq1ot1 Kcnq2 Kctd20 Kdm2a Kdm6b Keap1 Khdc4 Khsrp Kif1c Kif26a Kirrel3
Klc4 Klf4 Klf5 Klhdc10 Klhdc2 Klhdc7a Kmt2a Kmt2c Kmt5a Krtcap2 Lamc3 Larp4b Larp6 Larp7-ps Lbh Lcor Ldhb Lias Limd1 Limk1 Lims1 Lin7a Lipg Lmln Lmna
Lpcat1 Lpp Lrfn4 Lrrtm3 Lrwd1 Lsm12 Lsm7 Ltbp3 Luzp1 Macf1 Macrod1 Macroh2a1 Madd Maf Mafg Mamld1 Man2a2 Map1lc3a Map2k2 Map3k11 Map3k3 Map3k4 Map3k7 Map4k4 Mapk11
Mapk14 Mapk8ip1 Marchf11 Marchf2 Marchf7 Marf1 Mark2 Marveld1 Mast2 Matr3 Mbd4 Mbd5 Mblac2 Mbp Mcl1 Mcm7 Mcmbp Mcph1 Mdn1 Meaf6 Mecp2 Med1 Med13 Metap2 Metrnl
Mettl1 Mfhas1 Mgat1 Mgat4a Mib2 Mical1 Micall1 Micos10 Micu1 Midn Mir138-2 Mitf Mkrn1 Mllt10 Mllt6 Mmp14 Mnt Mpnd Mpp3 Mroh1 Mrpl11 Mrpl15 Mrpl28 Mrpl38 Mrps24
Mrps9 Mrtfb Msi2 Mtcl1 Mtf2 Mtmr3 Mtmr4 Mtrf1l Mtss1 Mtx1 Mul1 Mxd3 Mycbp2 Myh7 Myh7b Myh9 Myo9b Naa40 Napg Nav1 Nav2 Ncald Ncam2 Nck1 Nckipsd
Ncoa2 Ncoa3 Ndst1 Ndufa2 Ndufa5 Ndufab1 Ndufb11b Ndufb5 Ndufb7 Ndufs7 Ndufv1 Ndufv2 Ndufv3 Nectin2 Nedd4l Nefl Nenf Neo1 Neto2 Nexmif Nfasc Nfat5 Nfic Ngdn Niban2
Nisch Nkd1 Nktr Nkx2-2 Nlgn3 Nlk Nmt2 Noct Nol11 Nono Nova2 Npas2 Npc2 Nptx2 Nr2c2 Nr2e1 Nr2f6 Nr4a3 Nr6a1 Nrp1 Nrsn2 Nrxn1 Nrxn2 Nsd3 Ntng1
Nuak1 Nucleolin Nudt14 Nup153 Nxph3 Oaz3 Oga Osbpl3 Osmr Osr1 Otud7a Otud7b Pacsin2 Padi2 Paf1 Palm Pam Pbx2 Pbx3 Pcbp4 Pcdh15 Pcgf5 Pcgf6 Pcif1 Pcm1
Pcsk1 Pcsk5 Pcyt2 Pdgfa Pdgfrb Pdlim7 Pdpr Pds5a Pdxk Pelp1 Pex6 Pfkfb4 Pgp Phf21a Phf21b Phlda1 Phldb2 Pi4ka Pi4kb Pias4 Pigo Pigq Pim1 Pip4k2b Pitpnc1
Pkd1 Pkig Pknox1 Plagl2 Plcxd1 Plekha1 Plekha2 Plekhh1 Plekhm1 Plekhm2 Plvap Podxl Pogk Polb Pold3 Polg Polr1f Polr2l Pomgnt2 Ppan Ppargc1a Ppargc1b Ppib Ppig Ppm1b
Ppp1cc Ppp1r11 Ppp1r16a Ppp1r3e Ppp2r5e Ppp6r3 Prcp Prdm16 Prdm2 Prickle1 Prkaa2 Prkab2 Prkacb Prkar2a Prkcb Prkce Prm1 Prpf19 Prpf38b Prpf6 Prpsap1 Prr36 Prrt2 Prrt3 Prune2
Psma6 Psmd11 Psmd13 Psmd9 Ptch1 Ptdss1 Ptk2 Ptov1 Ptpn1 Ptpn21 Ptpn5 Ptpra Ptprb Ptprj Ptprs Pttg1ip Puf60 Qtgal R3hdm1 Rabep1 Rad51d Rai1 Ranbp2 Rapgef3 Rasa2
Rasgrp2 Rassf5 Rbm10 Rbm14 Rbm15 Rbm33 Rbm45 Rbms3 Rbpj Rbx1 Rc3h2 Rec114 Reep3 Reep5 Relb Rell1 Rem2 Repin1 Retreg1 Rev3l Rex1bd Rexo4 Rflnb Rfng Rfx1
Rgmb Rhbdl2 Rhobtb1 Ric3 Ric8a Rif1 Rims4 Riok1 Rlf Rnaseh2c Rnd3 Rnf103 Rnf121 Rnf126 Rnf166 Rnf170 Rnf182 Rnf215 Rnf39 Rpa1 Rpia Rpl13 Rpl17 Rpl18 Rpl29
Rpl35rt Rpn1 Rps8 Rpsa Rreb1 Rsbn1 Rspo1 Rtn2 Rtn4 Runx2 S1pr3 Safb2 Sall3 Samd11 Samm50 Sap18 Satb1 Sbno2 Scarb1 Scmh1 Scp2 Scube1 Sdad1 Sec61a1 Seh1l
Sema3a Sema4g Sephs2 Septin9 Serinc2 Serinc4 Sertad1 Setd1b Setdb1 Sf3b2 Sfmbt1 Sfswap Sfxn3 Sgce Sgf29 Sgip1 Sgsm1 Sh3rf1 Shisa7 Shisal1 Shroom3 Sidt1 Sik1 Sin3a Sipa1l1
Skp2 Slc11a2 Slc13a3 Slc16a1 Slc16a2 Slc1a2 Slc20a1 Slc25a12 Slc25a14 Slc25a36 Slc25a39 Slc26a2 Slc26a8 Slc35a2 Slc35a4 Slc35f3 Slc38a5 Slc43a2 Slc48a1 Slc4a7 Slc66a2 Slc7a1 Slc8a1 Slc8a3 Slc9a5
Sltm Smad1 Smad4 Smad5 Smarcc1 Smchd1 Smg5 Smg7 Smim13 Smpd4 Snhg8 Snorc Snrnp70 Snupn Snx21 Snx5 Soat1 Sod1 Son Sorbs1 Sowahb Sox4 Sox5 Sp4 Speg
Sphk2 Spire1 Spred2 Spry2 Spsb4 Sptbn4 Src Srcap Srek1 Srf Srpk1 Srrm2 Srrm3 Ssrp1 Sstr4 Stat3 Stk24 Stox2 Strap Stub1 Stx12 Sufu Sugp2 Sulf2 Surf6
Sv2a Sympk Synj2 Syt11 Syt7 Tacc1 Taf1c Tamalin Tango2 Tasor2 Tax1bp1 Tax1bp3 Tcaf1 Tcf12 Tcf25 Tdg Tead1 Tecpr1 Tenm2 Tenm3 Tent5c Tet2 Tet3 Tgfbi Tgm2
Thoc1 Tie1 Tlcd3b Tle4 Tlk2 Tln1 Tlr3 Tmcc1 Tmed2 Tmed7 Tmem106b Tmem109 Tmem120a Tmem127 Tmem130 Tmem132a Tmem150c Tmem151b Tmem161a Tmem39b Tmsb10 Tnfaip1 Tnfaip2 Tnfsf9 Tnik
Tnrc18 Tom1l2 Tomm22 Tor1b Tox2 Tpm1 Tpm2 Tpp2 Tra2a Tra2b Trappc9 Trib1 Trim2 Trim25 Trim8 Trip12 Tspan9 Tsr1 Ttbk1 Ttc28 Ttc3 Ttc9b Ttl Ttll12 Ttll3
Tut4 Ubash3b Ubc Ube2j2 Ube2l3 Ube2o Ubqln4 Ubr2 Uck2 Unc45a Urm1 Urod Usp15 Usp32 Usp37 Usp42 Usp50 Usp53 Usp7 Uspl1 Vat1 Vcp Vps13b Vps13d Vps25
Vps33a Vps37b Vps41 Vps53 Vps8 Vti1a Vwa5b2 Wdfy2 Wdfy3 Wdr31 Wdtc1 Wfdc2 Wipi1 Wnt7a Xab2 Xbp1 Xkr6 Xpo7 Xpr1 Xrcc1 Yes1 Yif1b Yipf1 Yipf4 Yju2
Yme1l1 Ypel2 Zbtb12 Zbtb16 Zbtb2 Zbtb20 Zbtb4 Zbtb9 Zcchc14 Zcrb1 Zdhhc18 Zdhhc23 Zdhhc3 Zfhx3 Zfp1 Zfp957 Zic1 Zic5 Zmiz1 Zmym5 Zmynd8 Znrd2 Znrf1 Zscan21 Zswim6
Zswim8 Zyx Zzef1
